LJP007 A375 24H-NVP-BGT226-0.37
Homo sapiens, Enrichr library LINCS L1000 Chem Pert

Set type: genes differentially expressed after treatment with a drug or compound
Resource: https://clue.io/

Up-regulated or higher (165):
AHNAK2, AKAP17A, AMDHD2, ANKRD10, APOD, ARFGEF2, ARHGEF2, ATF4, BEX1, BHLHE41, CAPN3, CASP4, CCDC92, CCNB1IP1, CD55, CDK19, CEMIP, CHGA, CHI3L1, CLDN10, CLEC11A, CLEC2B, COL10A1, CPNE1, CRELD2,
CYB5R1, DARS1, DDIT3, DDX21, DEPTOR, DNAJB2, DPYSL3, DUSP10, EAPP, EXOC1, EYA2, FOXO1, GALE, GATA3, GCC2, GLOD4, GOLGA8A, GOLGA8B, GPATCH8, GPRC5A, H1-0, HACD1, HLA-E, HP, HTATIP2,
IFRD1, IGBP1, IGSF1, IMPDH2, IRS2, ISG20, ITGA6, ITPR3, JMJD1C, KCNN4, KHDC4, KLF5, KLHL21, LAMB3, LETMD1, LGR5, LMO3, LOC100499177, LOC399491, LONP2, LPIN1, LRPPRC, MAFF, MAGEA3, MAGEA6,
MAN2A2, MAP2K5, MFGE8, MGAT4B, MLPH, MMP11, MNT, MOAP1, MTA1, MUC5B, MVP, NAV2, NCOR2, NEAT1, NMNAT2, NOP53, NPC1, NPDC1, NPIPA1, NPTX2, NT5E, NUPR1, OBSL1, OPTN, ORAI3,
PAQR6, PARP6, PER2, PERP, PIGB, PILRB, PKD1P1, PLSCR3, PNKP, POPDC3, PTP4A1, QPCT, R3HDM2, RAB4A, RALGAPA1, RALGDS, RGS20, RHOV, RIMBP2, RIOK3, RNMT, RPS6KA2, RRAGC, RSL1D1, SDC4,
SERPINB7, SFRP4, SH3YL1, SLC19A2, SLC35E2B, SLC67A1, SLC6A15, SNHG32, SPATA20, SPG11, SQSTM1, SRPX, ST6GALNAC2, STEAP1, STX1A, SVIL, SYNE3, SYNJ2, TAF1D, TCEAL4, TCTA, TENT5A, TFAP2A, TMEM87A, TPD52,
TPP1, TRAPPC2, TRPV2, TSPAN4, TSPAN8, TSPO, TTC3, TUG1, TXNL4B, UAP1L1, VAT1, VPS13C, XYLT1, ZFAND1, ZNF277

Down-regulated or lower (164):
MOB1A, LMNB2, GPR88, CDC25A, NAT1, FEN1, PRPS1, KCTD12, MAL, NEDD9, CD36, RPS6KA1, ID1, PBK, VOPP1, CSRP2, AKR1C2, PCOLCE2, TACC1, CTSC, GALNT14, TUSC3, AKR1C3, MLLT11, CRYAB,
NR2F2, DYNLT1, NT5DC2, DERL1, DPT, SLC16A3, TRIP13, RRM2, AKR1C1, KIF20A, AQP3, MATN2, DNASE1L3, EPHX1, SIVA1, CD93, LMNB1, FABP6, TUBB4B, PLOD2, HILPDA, TUBB2A, PGAM1, FOXF1, MAP2K1,
EPHA3, TSPAN13, UBE2S, MCL1, SGK1, BCL6, CD14, SELENOT, SPARCL1, ECI2, IFI27, PDE10A, SACS, TYROBP, AGTR1, POLE2, ID3, ANPEP, PODXL, GINS2, BPHL, COXFA4L2, CA12, INPP5A, TYMS,
TMPO, FHL1, GINS1, GCLM, TUBG1, BCHE, EFEMP1, TNFSF10, TMEM109, PFKFB3, THBS1, ENPEP, CSTA, ATP1B1, CDKN1A, PCNA, HMGB2, CBR1, HSPA1A, KPNA2, PDZK1, TF, STAB1, NUDT4, ENO1,
DLGAP5, CD320, BST2, ACKR3, SLC16A1, ADI1, CYB5A, SEPHS1, GRWD1, MYCBP, RARRES2, COL4A2, FSTL1, HEY1, MAD2L1, TNFAIP8, SERPINA1, SSR1, PCP4, ENPP2, S100A8, IL17RB, SRGN, HS3ST1, MCM10,
HPRT1, PTGDS, CDK1, COL4A1, REEP1, PPP1R3C, CD86, PRDX1, PTK2, IGFBP2, GLIPR1, SKP2, STMN1, KRT5, DSE, NMU, FGFR1, CCNA2, NAMPT, S100A4, C7, TGFBI, PCK1, GZMB, RBM47,
TCTN1, CCND3, LOXL2, CYTL1, FGL2, RPA3, HSPA14, THY1, TMX1, GSTA1, PFN2, ECT2, VCAM1, CCNB1
